Organism: Homo sapiens
Source: Enrichr library LINCS L1000 Chem Pert
Set type: genes differentially expressed after treatment with a drug or compound
Resource: https://clue.io/

Up-regulated or higher (49):
AAK1, ACOX1, ACRV1, ADAMTSL3, ADGRB1, AKR1C1, ANXA11, APOOL, ARL3, ATF4, ATP6V0E1, AURKAIP1, B4GALT1, BABAM2, BAHD1, BEND5, BID, BLK, CASP10, CASP2, CDC42BPA, CHCHD7, CRB1, CRYZ, CSTF1,
CTNND1, DDX17, DICER1, DKK3, DNTTIP2, DST, DUSP3, EIF1AX, EIF4B, EPHB1, ESR2, EXTL1, FGFR2, FUS, GJD2, HARS1, HSPH1, IGHM, IL6ST, KCND3, MIF, PLAAT1, RPIA, SQOR

Down-regulated or lower (72):
- ABCA5 (ATP binding cassette subfamily A member 5)
- ACSF2 (acyl-CoA synthetase family member 2)
- ADCK2 (aarF domain containing kinase 2)
- APEH (acylaminoacyl-peptide hydrolase)
- API5 (apoptosis inhibitor 5)
- ARF6 (ARF GTPase 6)
- ARHGAP19 (Rho GTPase activating protein 19)
- ARHGAP22 (Rho GTPase activating protein 22)
- ARHGAP28 (Rho GTPase activating protein 28)
- ASGR2 (asialoglycoprotein receptor 2)
- ATXN10 (ataxin 10)
- BNIP3 (BCL2 interacting protein 3)
- BRAP (BRCA1 associated protein)
- BRCA2 (BRCA2 DNA repair associated)
- C1orf54 (chromosome 1 open reading frame 54)
- CASQ2 (calsequestrin 2)
- CCKAR (cholecystokinin A receptor)
- CD163 (CD163 molecule)
- CMAS (cytidine monophosphate N-acetylneuraminic acid synthetase)
- COL4A3 (collagen type IV alpha 3 chain)
- CRBN (cereblon)
- CYP2E1 (cytochrome P450 family 2 subfamily E member 1)
- DLEC1 (DLEC1 cilia and flagella associated protein)
- DNAH9 (dynein axonemal heavy chain 9)
- DTX2 (deltex E3 ubiquitin ligase 2)
- FAM234B (family with sequence similarity 234 member B)
- FOXM1 (forkhead box M1)
- GAPDH (glyceraldehyde-3-phosphate dehydrogenase)
- GFAP (glial fibrillary acidic protein)
- HMBS (hydroxymethylbilane synthase)
- HTR3A (5-hydroxytryptamine receptor 3A)
- IFT74 (intraflagellar transport 74)
- IGHM (immunoglobulin heavy constant mu)
- IL16 (interleukin 16)
- IMPG1 (interphotoreceptor matrix proteoglycan 1)
- IQCH (IQ motif containing H)
- ITGA2B (integrin subunit alpha 2b)
- JMJD7 (jumonji domain containing 7)
- KARS1 (lysyl-tRNA synthetase 1)
- KIRREL1 (kirre like nephrin family adhesion molecule 1)
- MEAK7 (MTOR associated protein MEAK7)
- MOG (myelin oligodendrocyte glycoprotein)
- MPP3 (MAGUK p55 scaffold protein 3)
- MVB12B (multivesicular body subunit 12B)
- MYO1F (myosin IF)
- NFX1 (nuclear transcription factor, X-box binding 1)
- NPEPL1 (aminopeptidase like 1)
- NPRL3 (NPR3 like, GATOR1 complex subunit)
- NR0B1 (nuclear receptor subfamily 0 group B member 1)
- NR0B2 (nuclear receptor subfamily 0 group B member 2)
- NR3C1 (nuclear receptor subfamily 3 group C member 1)
- NRXN2 (neurexin 2)
- OR10J1 (olfactory receptor family 10 subfamily J member 1)
- P2RY13 (purinergic receptor P2Y13)
- PKLR (pyruvate kinase L/R)
- PLXNB2 (plexin B2)
- PMS2P5 (PMS1 homolog 2, mismatch repair system component pseudogene 5)
- PRPF18 (pre-mRNA processing factor 18)
- PRR5 (proline rich 5)
- PTMA (prothymosin alpha)
- REEP4 (receptor accessory protein 4)
- SHTN1 (shootin 1)
- SNHG20 (small nucleolar RNA host gene 20)
- SOS2 (SOS Ras/Rho guanine nucleotide exchange factor 2)
- SYNRG (synergin gamma)
- TBC1D1 (TBC1 domain family member 1)
- TBX10 (T-box transcription factor 10)
- TCP10L3 (t-complex 10 like 3 (pseudogene))
- XRCC4 (X-ray repair cross complementing 4)
- XYLB (xylulokinase)
- ZNF821 (zinc finger protein 821)
- ZNF83 (zinc finger protein 83)

Gene set: CPC015 HT29 6H-harpagoside-10.0
